Chloroxine
Homo sapiens, Enrichr library LINCS L1000 Chem Pert Consensus Sigs

Set type: genes differentially expressed after treatment with a drug or compound
Resource: https://maayanlab.cloud/sigcom-lincs/#/Download

Up-regulated or higher (245):
PFN2, EVI2A, FXYD3, STC2, PYCR1, MRPS33, CACNA1A, SHMT2, LCN2, UBE2E1, ABAT, LTBP1, BAG2, HTATIP2, CXCL3, CXCL8, VEGFA, AXIN1, AK4, AOC1, SH3YL1, MYL4, FRAT2, HDGFL3, PDGFA,
DNAJB9, NMRK1, EIF4EBP1, CHI3L2, MTHFD2, CCDC59, STEAP1, APOBEC3B, MPO, NMI, ASNS, GADD45A, MAPKAPK5, TREM1, SPINK1, PRDX2, PEG3, TMEM176B, DDIT4, NT5E, CST3, SLC7A11, PHLDA1, PSAT1, RFK,
SATB2, DKK1, RCN1, NCOA4, HMGCS2, DPH5, NRCAM, ANPEP, LY96, DEFA5, LIPT1, PRKAG1, TLR4, CHI3L1, TST, TIAM1, LDB2, JAG1, FOSL1, ADD3, NMD3, CLCN3, CLIC4, UQCR11, PCK2,
XPOT, HMOX1, GALNT7, RAB6A, CDKN1A, SERPINI1, CAMK2N1, F13A1, GAPDH, OXSM, LAMP3, TCEAL9, PDGFRA, EXOSC8, FKBP11, PLPP3, SPINK4, KCNJ2, TMEM106B, EREG, LARP6, CDH1, DDIT3, ARPC3, HEPH,
GALNT12, NUPR1, PHGDH, POPDC3, LXN, ADIRF, CCR7, DLC1, ENOPH1, DUS4L, CEBPG, PLA2G2A, NR1D2, CHAC1, PSTPIP2, S100P, ADPRM, ACTN1, COX7B, CA2, ZFAND1, CEMIP, LMO4, TNFAIP6, CRYL1,
SGPP1, LETMD1, EMP1, AKR1C3, TMEM158, TOX3, TRAPPC3, REEP5, KRCC1, SLC3A2, SCN3A, GMFG, RSL24D1, CDC20, BASP1, TSC22D1, NKX2-2, LYPLA1, PDIA3, PREPL, LEFTY1, R3HDM2, PDE4DIP, GGH, PAN2,
ATF4, SLC2A10, DEFA6, FAIM, HERPUD1, DACH1, HBD, SEMA4C, PFDN5, PTPRN2, FEZ1, GALNT1, UXT, CCNG1, ID1, ZIC1, TMPRSS4, PYROXD1, AHSP, MANSC1, HNMT, GFAP, MYCL, COX7A2L, PADI2,
PEA15, PPM1H, OLFM4, SCRG1, TJP2, JAM2, PENK, RBM7, SYT11, SLC38A2, VEGFC, PRUNE2, ENTPD1, TSKU, PPBP, RPL36, RIPK2, TXNDC9, PMAIP1, MRPS16, CBS, NAMPT, ALAS2, RPS6KA2, BCAT1,
FAR2, PLBD1, EPHB2, FAIM2, GSTO1, KRT20, CCNB1IP1, ANKRD49, SLC7A1, SETD5, MT1F, ABCC3, ZFP36L2, ICA1, COG5, TRIB3, TM9SF3, SLC38A1, TMEM176A, TTN, TBX2, RELB, CCNB1, GPM6B, ID4,
PTX3, RGS4, FNTA, GPX2, HBB, LIMA1, LTF, KYNU, GTF2IRD1, SLC1A4, CCDC90B, AREG, SLC4A4, SMAGP, RPL26, NDFIP1, CDC42EP3, SELL, UPP1, RAD23B

Down-regulated or lower (249):
ADCY9, EIF1AY, CASP2, TSEN34, BTBD3, DMD, SMYD3, ITIH5, SNTB2, FOXO1, CD40, GPATCH2, CALCA, RARRES2, HOXC6, AOC3, ELAC2, RFTN1, KRT15, BICD2, C1QA, TUBB3, SLC39A8, SPON2, LGR4,
COL10A1, LPIN1, NDNF, ANOS1, ZNF331, FBXO2, CIDEA, FILIP1L, E2F2, LAMP5, BCAT2, UCP2, LY6E, HSPA1A, CETN2, MBOAT7, ATP1B3, PDZD2, RAB8A, CPA4, FABP5, HLA-DQB2, CDS2, MAGEA1, RUVBL1,
GSTA1, RASL12, SQLE, BST2, DHCR24, FHOD1, POLR2L, KDM5D, OPN3, IK, SWAP70, NFATC3, RPS4Y1, NR4A2, DNMT3A, TMSB15A, MAGEA6, USP7, ATP2A3, EPB41L3, FASN, TCF7L1, HLA-DQA1, ARHGEF7, EGFL7,
DSG1, PAPSS2, NUTF2, COL7A1, NUDC, TIMP2, IFITM3, TAGLN, TUBA1A, FUT1, MAGEA12, CRABP2, ITGB1BP1, IRS1, MX1, NVL, TSPAN4, NUAK1, NREP, TERF1, CFH, ARHGAP29, TUFM, ADIPOQ, CCN2,
PCNA, FBXO21, C3, SERPINA5, CILP, ACTG2, FARP1, PPP1R16B, GREM1, TSPAN13, TMEM160, ADGRG6, LPAR6, PLXNC1, DEGS1, MTUS1, CST6, GRWD1, IFITM2, CUL4A, CRISP3, HNRNPL, CRLF1, RGS19, PCSK5,
MCAM, SCGB1A1, DNAJA1, SERPING1, AEBP1, LGALS3BP, NUDT9, ESR1, TMPRSS3, PIAS1, DHCR7, KRT2, SFRP1, PDGFRL, HNRNPA0, AQP3, PPP2R3A, PNPLA3, CXADR, EPHX1, CALR, FADS1, GOLGA2, AHDC1, CHRDL1,
ADH1B, FDPS, SLC25A1, JMJD6, HMGCS1, CASP10, ENAH, FBLN2, EZR, TM7SF2, CHD4, LDOC1, PPFIBP1, GALNT2, CYB5R2, TFPI2, TMEM45A, FZD2, ECHDC3, NECTIN2, SERPINB9, HMGCR, DHDDS, OSR2, PIM1,
GTF3C1, THAP11, HNRNPM, TUBB4B, PFKFB3, SLC34A2, FGG, PXDN, NHERF1, SGCE, LSS, AMIGO2, IPO13, SRSF10, L1CAM, HOPX, EHD2, SLC43A3, HNRNPR, NKX2-1, NBEA, DDX3Y, PEG10, GNG12, PLAAT3,
UGCG, TGFBR3, INHBA, GPX3, IDI1, NSDHL, DSC1, FLRT2, FAM114A1, SCAF4, MARCKSL1, NXN, SEMA3B, SLIT2, SFTPA2, NIT1, TSPYL5, ITSN1, LTBP4, ATP6V0D1, KCNK3, SOX12, TPPP3, SIK1, MARCO,
FGD6, CGA, WDTC1, SHMT1, CCN1, EIF5A, CELSR1, CSRP2, KLK5, MAGEA3, MCM10, ZNF586, PTPRC, PAEP, PLIN1, BCAM, ACAT2, LPCAT1, HMGN3, COL11A1, FABP4, AHNAK2, DYNLT3, VTCN1
